Silenced gene: MSRB2
Species: Homo sapiens
Database: CM4AI KOLF21J CRISPRi Gene Perturbation Atlas, Harmonizome

Up-regulated genes (191):
NSG2, XKR3, ICAM4, APOH, ARHGAP15, NUMA1, SAA2, PRSS55, RHBDF2, AGRP, CLEC7A, RHOJ, CLEC4G, PKDREJ, GRAMD1B, TMEM156, AP1S3, FGF21, EZHIP, PIGG, CHAD, LGALS9C, DCAF12L2, FAM135B, EPS8L3,
C22orf23, PSG3, PCDHB1, TRIM55, PRB4, TEX29, KCNK15, LSP1, CHRND, C16orf78, RFPL3, TH, SIAH3, ITLN1, CHIT1, DBX2, GOLGA6D, POU3F2, NKAIN1, FOSB, PPP1R17, B3GNT7, CYSLTR1, CSNK2A3, TMDD1,
TMSB4X, SPDYC, ZIC4, PHGR1, FCMR, CORO6, KLLN, TMEM225B, FBXO40, ENDOD1, FAIM2, CRYBA1, HSD17B13, CA9, NRSN1, MZB1, BCL2L11, EIF4EBP3, C14orf132, CROCC2, CAV1, PIEZO1, GSC, LRTM3, PRF1,
COPZ2, TFIP11, MARCKSL1, ACER1, KRTAP13-4, ALDH3B2, MIP, MRC1, HAS1, BOP1, POF1B, TTLL10, SPRN, TMA7B, LILRB1, NHERF4, ITGBL1, PATE2, CLDN34, DMRTB1, C22orf31, NHLRC4, OR2D3, FOXC2, SPATA31H1,
SLC8A3, ALKAL1, FOXA2, MGAT4D, HBZ, SLC35E3, ADTRP, WDR64, HDC, PRG3, HP, MBOAT4, OR6J1, MUC13, ZKSCAN3, MYEOV, CIB2, PRSS33, FNDC8, DKK1, TAT, GMFG, LOC124902436, LPAR3, METTL22,
GPR83, IRF8, STAT1, RBBP8NL, CARD18, MYOM2, OR11G2, MAP3K8, SLC22A16, KCNF1, SST, MAGEA3, SIX3, ATOH1, STOX2, PDYN, ARPC5L, INHA, GDF15, HBM, H2AZ1, TUBB8, OR10AG1, SLFN14, FGF10,
SIDT1, TBC1D3L, MYF6, CHRNA6, LRRC73, TMEM86B, SHISA3, PRR18, LITAFD, KLK11, CLCA1, ABHD2, ITGAL, KLHL38, WFDC11, OR8D4, SLC6A20, C5orf52, MAGEB17, FOXC1, LCN15, CIDEC, CPHXL2, PCDHA3, TYR,
HORMAD2, CTDP1, CLEC6A, CIDEA, IGFL3, SCN2B, NEU4, SHOX2, KRTAP5-10, INSL3, H4C14, FNDC1, GATA1, PGA3, CA12, CCDC91
